BRD-K28932860
Homo sapiens, Harmonizome dataset LINCS L1000 CMAP Chemical Perturbation Consensus Signatures

Set type: small molecule perturbation
Association: gene-small molecule associations by differential expression of gene following small molecule perturbation
Measurement: gene expression by L1000 assay

Increased expression (257):
PDHX PTTG1IP PSIP1 DDIT3 TBC1D4 GM2A TMEM131L SRPK1 FNBP1 GRSF1 BLTP3B TRIP11 CSNK1A1 TJP2 GLO1 CD46 EPRS1 ATP2C1 DCTD EFNA1 MPHOSPH10 MBNL1 PUM3 SMC4 PTPN12
IDE ZC3H7A ZC3H13 LRPPRC WAPL UBR7 BECN1 PLAA NCAPD3 ERCC6L ALMS1 CSTF3 ELOA DDX46 CAPRIN1 IPO5 CENPE CDC5L CDK2AP1 SH3BP4 MALT1 U2SURP CTNNAL1 BICD2 CBFB
CEP55 SMC6 SMAD2 PIK3R4 INTS6 PBRM1 ROCK2 PHF3 ITGB2 TAP2 XPO1 NAA50 CD2AP TMEM109 FAM171A1 ARHGAP26 USO1 UBXN4 CD8A ATM TAP1 MTO1 RPS2 COL5A2 CCDC6
TIAL1 LMO7 OTUD4 RNF6 BNIP2 TTC27 VRK2 POGK RCOR1 CDC50A TRIP12 ITGBL1 KNTC1 TFDP1 GSPT2 EIF4H AFG2B EGOT ARIH1 TMED7 VAMP7 SENP6 MAPRE1 UGGT2 ZNF638
AP1AR ICE2 DNAJC9 IDO1 LGR5 TRIM24 CXCL9 PICALM RRN3 LTN1 RANBP6 CDK2 TMEM87A ALCAM SGMS1 PAPOLA ANKRD17 EPHX3 CAB39 MAPK8 TCERG1 PSME4 APC PRC1 NEDD4
MFAP3 PRRX2 DYRK1A SEPTIN2 CCL14 BCKDHB BACE1 ZFR STAT1 CDK13 PEX13 SEPTIN11 GFPT1 LTA4H IBTK CRIM1 N4BP1 FBXW11 R3HDM1 ABCE1 CDC27 RANBP2 MTDH USP12P1 DYNC1LI1
PALLD MAP6D1 RNF111 USP25 KIF2A NSD2 UPF3A TM4SF1 VPS54 NUP155 GSPT1 MORC3 CRLF1 MDFIC ST6GALNAC5 TOPORS SEC24B RBBP6 TEKT2 BIRC2 THOC2 PAPSS1 COBLL1 TASOR TTC17
AGFG1 PLS3 MTIF2 MYO10 FEZ2 SLC25A46 ACSL3 STRN CDC37L1 BMP6 MON2 HLA-DQB2 RFC1 FOLR1 UPK2 VPS26C COPS2 ZDHHC18 STAG1 CCP110 MAST4 SMARCA5 UBE3A WDR26 IL4R
MSH6 CLPX FAM149A COBL RAB27A NUP98 JCAD HAUS3 TARP UBE2A DUSP14 UBL3 TGM2 PCDH17 SRD5A1 PTPN11 CHST4 KIF5B AKAP11 CLINT1 SETD3 AKAP5 RAI14 EPHA2 PDE10A
INTS14 TAF5 PARP4 EIF2S2 ANKRD12 PPP2CA FCHSD2 HJURP SLC17A1 HSP90B2P AMBN CD8B SON FOXJ1 SPATS2L KRT7 CRLF2 MSH2 NUP205 ETF1 CASP7 RRH INTS13 TOGARAM1 COMP
IL23A AGTPBP1 FSTL1 CPSF7 BUB1B RRP1B GALNT1

Decreased expression (238):
CDHR5, FANCA, MT1E, OCEL1, DNPEP, MT1F, EDEM2, ZNF79, BAALC, NRBP1, ERI3, NME1, TRAPPC6A, MATN2, HDHD3, NHERF1, SEC61G, ZSCAN9, DPH5, MT1HL1, MAP3K9, SPATA7, ZMAT5, TAF13, KRT8,
FKBP4, GPS1, PFDN5, SAP30BP, LYRM4, CTSA, DCXR, ABHD14A, PPP2R1A, CST3, APRT, TMUB2, MT1H, CDK5, PPARD, U2AF2, SI, NDUFB7, ZNF821, MFSD11, OSGEP, MRPS7, SLC3A1, SNRPN, ARHGEF3,
NRIP3, IL18, GRM1, NFYC, TMEM160, NRXN2, LAGE3, ZNF362, PNMT, POLR2J2, ADAM17, RAE1, KDM4B, SNRPD2, CDHR2, HSBP1, FCMR, FGF9, WDR70, NDUFA9, SCG5, LAMC3, BCO1, CD72, CENPX,
CADM3, PAFAH1B3, ATP6V0D1, MARCKSL1, FAABTP, BRD3OS, OGFOD1, NIPSNAP3B, MAP3K12, GET3, USE1, NT5C, KLHL28, SNRNP40, CITED1, DPM3, LAMB4, TMEM208, LINC00623, ERGIC3, PHACTR4, NAA10, MRPL52, CBFA2T3, ATP5MC2,
DNM1, SMARCD3, CDK4, ATP5PD, TXNL4B, ZNF224, ATP1A2, PPIC, B4GAT1, CLEC2D, ERCC1, LEP, TUBA1B, ZNF155, PNMA1, ZNF212, BORCS6, SPINK2, GRTP1, H2AC25, ZNF345, ALPK1, SLC67A1, NRXN1, ACTR10,
LGALSL, RAD51B, CADM4, NOVA1, ATP5F1E, EPPIN, MASP1, SURF1, PIGT, CYP17A1, ZNF614, HESX1, EN2, TRIM9, FLCN, RNF187, LGALS4, VPS72, MT1G, POU3F2, DENND2A, ETFB, SLC50A1, SPTB, ZG16,
DOP1B, EXT1, ACADS, TIMP2, DAD1, ARMC7, HAUS7, DCTPP1, LILRP2, MAB21L1, SHC3, CCNJL, PARD6A, ZNF593, ABHD4, RBBP5, SMARCB1, EIF3L, CADPS, MMP15, NUP85, PNLIPRP2, TACO1, GRIA3, CDKN3,
KCNK10, CYBC1, POLR2J, CRYBB1, AP2S1, ZNF226, FAM3A, ZNF706, GGT5, BCAS1, NT5DC2, HMGCL, CFDP1, TNNT1, TUBB4A, GABRG2, NEURL1, NDP, ECI2, SELENOP, GFER, CHST5, AK4, MEGF8, HIF1AN,
NPIPB3, AP1G2, BLVRB, CA4, ATP1B2, PTMA, TSPAN31, RASGRP2, ATP9A, LYRM9, ATOX1, MPST, RTL8A, MIR9-1HG, GATB, TECR, CCDC57, IMPG2, PTPN6, ANK2, ZP2, LAMP5, EIF3K, ZKSCAN7, COX4I1,
FGF21, NTAQ1, ADAP2, IRF9, METTL1, CDR1, ZSCAN2, WSB1, ADIPOQ, CD79B, ERH, AP4S1, ACOT8
